Organism: Homo sapiens
Source: CM4AI KOLF21J CRISPRi Gene Perturbation Atlas, Harmonizome

Up-regulated genes (212):
AANAT, ABCB7, ABCF1, ACYP2, ADAM15, ADGRF3, ADGRG3, ADIRF, AGAP2, AIMP1, ALDH3B1, AMN, ANKRD20A1, ANXA1, APBB1IP, AQP4, ARHGAP20, ASB2, ATG14, ATOH7, AZGP1, B3GNT8, BCL2L15, BCO1, BMS1,
BPIFB1, BSX, C12orf57, C14orf119, C19orf67, C1orf141, C1orf162, C1orf174, C1orf87, C1QL1, C22orf31, C2orf80, C8orf74, CADM1, CASQ2, CCDC28B, CCDC62, CCL17, CCN5, CD80, CDKN2A, CEP295NL, CETP, CFAP107, CFAP53,
CGRRF1, CHRD, CHRNB4, CIMIP2C, CLCN1, CLEC4G, CMTM5, CNTN6, COL11A2, COX7A1, CPSF4L, CRYGN, CYP4A22, DCST1, DEPTOR, DRD5, DYNAP, EDEM1, EFCAB3, EGFLAM, EMG1, EXTL1, FABP12, FAM131C, FAM178B,
FCMR, FGF18, FMR1NB, GABRR2, GALNT5, GATA4, GH1, GIPR, GLYATL3, HEXA, HIGD1C, HS6ST1, IGF2R, IGFBP6, IL10RA, IL11, IMPG2, INHBB, INHBC, INSYN2B, ITIH2, KCNH4, KIFAP3, KLB, KLHL1,
KLK12, KLK5, KLK6, KRTAP13-4, LGALS3BP, LOC124906892, LRRC72, LY6G5C, LY96, LYPLA2, MAP2, MBIP, MOK, MYCT1, MYO1G, MYZAP, NARF, NF1, NKX2-2, NLRP8, NOP16, NOS2, NOTCH2NLR, NOTUM, NPAS4,
NR1D2, NR2F2, NR4A3, NUTF2, NWD1, ODAPH, OLIG2, OR1C1, OR51A7, OR56A4, OTOP2, PADI6, PAG1, PCDH8, PCDHB6, PCDHGA12, PCDHGA9, PCDHGB2, PDIA2, PENK, PGR, PIGF, PNLIPRP1, PNPLA1, PODN,
PRDM13, PRDM6, PRDX3, PRSS33, PRSS54, PTGDR, PTH1R, RABGAP1, RANBP1, RPL36AL, RPS14, RPS15, RPS5, RSPO1, RUVBL2, SIGLEC15, SKOR2, SLC22A17, SLC2A5, SLC4A9, SMIM45, SNAPIN, SPA17, SPAAR, SPDYE1,
SPDYE6, SPINK9, STX19, SYCP1, TCF23, TDRD1, TECTB, TEX12, TEX38, THAP9, TKTL2, TLDC2, TMA7B, TMEM276-ZFTRAF1, TNFSF10, TNIK, TPI1, TPSD1, TRADD, TRIM50, TRIM72, TTLL10, TUBGCP6, TYK2, TYR,
UBE2E2, UBXN8, UCP3, UPK3B, USH1G, VCX, WDR64, WFDC1, WFDC10A, WFDC13, XKR3, ZPLD1

Silenced gene: SRSF5
